GPX1
Homo sapiens, Harmonizome dataset LINCS L1000 CMAP CRISPR Knockout Consensus Signatures

glutathione peroxidase 1. This gene encodes a member of the glutathione peroxidase family. Glutathione peroxidase functions in the detoxification of hydrogen peroxide, and is one of the most important antioxidant enzymes in humans. This protein is one of only a few proteins known in higher vertebrates to contain selenocysteine, which occurs at the active site of glutathione peroxidase and is coded by UGA, that normally functions as a translation termination codon. In addition, this protein is characterized in a polyalanine sequence polymorphism in the N-terminal region, which includes three alleles with five, six or seven alanine (ALA) repeats in this sequence. The allele with five ALA repeats is significantly associated with breast cancer risk. Two alternatively spliced transcript variants encoding distinct isoforms have been found for this gene. [provided by RefSeq, Jul 2008] (NCBI Entrez Gene Database, 2876)

Link: https://ncbi.nlm.nih.gov/gene/2876
Set type: gene perturbation
Association: gene-gene associations by differential expression of gene A following perturbation of gene B
Measurement: gene expression by L1000 assay

Increased expression (250):
PCNA, PWP1, SLC25A46, DMD, CSRP3, SMC1A, DHDDS, PODXL, CXCL12, HELLS, SRSF1, IGF1, LARS1, NFIB, RPS4Y1, NFATC3, CHRDL1, GRB7, MSMB, STOM, NPIPB3, PBX1, UNG, NPY1R, CIT,
AK4, SPARC, RBBP8, AGTR1, SELENOP, PLK1, SNRPB, DHFR, LMO3, DAPK1, ASRGL1, LIG1, PLPP3, HNRNPA3, IL17RB, THY1, ASF1B, UBE2G2, IVNS1ABP, SIRT3, CPE, OLFM1, ENO1, TFPI, PRKDC,
TNFSF10, AOC3, MSX1, FXYD2, TMBIM6, ANPEP, HMGB1, MCM4, KNTC1, KRT7, LPCAT1, RNPS1, GCK, TCF4, KIF14, CCNA2, TIMELESS, TMT1A, SLC6A14, PHACTR4, NDNF, GTF2H3, AQP4, G3BP1, TNFAIP2,
DRAM1, TCFL5, SFTPA2, POLG2, KIF15, ARL6IP1, CDK14, KIF20A, SET, CRIP1, TCIM, PHKA2, TRMT5, POLA1, HAL, CASP10, SLC17A3, NHERF1, P4HB, SFTPD, GANAB, ITM2A, ENPP2, CANX, MCM6,
RFWD3, NANOG, SLC6A8, RDX, SLC1A4, RBPMS, EIF4B, MRTFB, ARHGEF10, LCP1, NUP37, YWHAE, SFPQ, RBM3, SFTPB, CDS2, TSEN2, DCAF7, YWHAB, PTPN13, HNRNPD, NRN1, PDGFRB, MPHOSPH8, RPS6KA1,
MYBPC1, COPS7A, SLC16A1, SNX5, CANT1, ACAT1, UBE2N, PRIM1, C14orf132, FEN1, PER2, MGP, RBMX, CCND2, PRKCB, CCDC47, PJA2, TMEM230, TMPO, APLP2, SIRPA, TESC, TBL1XR1, CADPS2, RBBP4,
POLE3, DNAJA3, CDK2AP1, PGAM1, RAB14, NCAPG2, TNS1, DPYSL3, MKI67, FRY, TFDP1, PEBP1, LHFPL6, AHI1, RASA4, OXTR, HIP1, PER3, IGFBP5, PPP1CC, TGFBR2, ATRX, SH2B2, GLG1, MCM2,
H1-10, TBC1D9B, FTO, TACC1, CX3CL1, FGFR3, PTPRN2, PTGER3, TROAP, TRIM9, GUSBP3, FBLN5, MAP7, AQP1, HNRNPA2B1, PKD1P1, CA9, ICMT, SLC27A2, NPM1, SEMA3G, ERG, HNRNPAB, RASSF2, HLA-DQA1,
OCRL, PIP5K1B, U2AF1, CDC42EP4, FBP1, DNMT1, GNAQ, ERBB4, CAV1, FAM3C, ABCG1, CENPF, ELANE, ATP8B1, ANP32A, FOXC1, PPP3CA, HNRNPR, DDX42, NCAPD2, TNFSF13B, DDX11, GLTP, MCM5, IARS1,
PRPF19, POU5F1B, BIRC5, DNMT3B, DIO2, STEAP3, SORBS1, CORO2A, MCOLN1, FHL1, SLC25A5, NUP85, TFCP2L1, PIP, COL15A1, PUDP, RNASEH2A, NOP56, ASCL1, R3HDM2, DENND4C, HILPDA, RBPJ, LDB2, GPRC5B

Decreased expression (249):
CXCL8, LCN2, HSPA1A, S100A8, CCL20, PRAME, CFB, MAGEA3, GATA6, COL11A1, LEF1, LY96, H2BC12, IL7R, SCG5, CHI3L1, KLK10, CHAC1, SERPINB2, EVI2A, TNFAIP3, H2AC6, REG1A, GPRC5A, LGALS13,
GCH1, TM4SF1, HDAC9, ASS1, S100P, CLEC2B, HSPA2, AGT, RGS1, ISG20, CHI3L2, UTP14A, GREM1, RAP1GAP, DSP, CXCL1, PFDN4, ZIC1, TFPI2, DDR2, NEU1, NRCAM, PCP4, CD55, BIK,
LPIN1, DHRS2, SERPINB1, SYNM, LAMB3, ASNS, KLK11, NAV3, PCCB, BEX3, NELL2, ATP9A, SAMSN1, HSPB1, CD69, ALDH1A3, UPP1, LAPTM4B, ABLIM1, SLC7A11, CDKN1A, PITX3, TRPS1, USP6NL, PEG10,
GADD45A, TIPARP, ATF3, IRF9, OLFM4, NSG1, STK26, LCK, FOXF2, BASP1, CTSA, FYN, FTH1, HMOX1, MDK, SNAI2, MAGEA12, CCL4, C3, TXNDC9, DLK1, IRF7, AGO3, LAMB1, ZBTB10,
CD38, PLAAT4, CNPY3, BST2, PDGFRA, PI3, ISG15, PTGER4, ADM, FXYD3, H1-2, PIR, TIMP2, SVIL, DDIT3, PARP8, IL1B, GCHFR, MOSPD1, PLEKHM1, PLA2G2A, EMP1, AVEN, S100A9, TGFBI,
APOB, ITM2C, SORT1, SMAD3, VTCN1, FIS1, VLDLR, POLDIP2, GZMA, STC1, ADAMTS1, CHIC2, POU2AF1, IFIT2, JMJD6, BTG3, SCUBE2, TFRC, TGFA, SLC12A8, PDLIM4, IL1R2, VAMP8, PPIB, YAP1,
COL5A2, FOSL2, CXCL11, CHMP4A, GNAS, GPX2, GLRX, NRIP1, IRS1, F12, NVL, APOC1, SLC35D2, RGS4, APOBEC3G, GOLT1B, STX8, NIBAN1, IFI44, DCHS1, GSTM3, H2BC5, RRAGD, DEPTOR, AAMDC,
MATN2, MVP, PTS, CFI, RIT1, SP100, AMIGO2, PIK3C3, KRT19, MMP11, GALC, KRT15, NQO1, ABHD3, LIPG, PRKCQ, COA3, EDN1, TSPO, ALB, PIGT, MX1, CD3D, S100A2, XIC,
FGG, PXDC1, RAP2C, ZFPM2, GOLGA8A, GNG11, NID2, ROBO1, INPP4B, PLOD2, C1S, FZD6, KDM5A, RPS27L, COL16A1, SNCG, LRRC1, FYB1, TMBIM1, IL6, UCP2, IFIT1, SCGB1D2, PCOLCE, SLC25A13,
PYCARD, GRWD1, DRAP1, AREG, HAUS3, PLA2G4A, ITGA4, LHPP, PRDX2, C4BPB, CD44, TSPAN6, LYST, TYR, PLAG1, KIN, RGS16, NDRG1, CXADR, CLIC3, ATP5MJ, IGFBP2, AMOTL2, SLC39A4
